# CPC005 A549 24H-l-168,049-10.0

Organism: Homo sapiens
Source: Enrichr library LINCS L1000 Chem Pert
Set type: genes differentially expressed after treatment with a drug or compound
Resource: https://clue.io/

Up-regulated or higher (67):
- AAGAB (alpha and gamma adaptin binding protein)
- ABCC8 (ATP binding cassette subfamily C member 8)
- ACTL7A (actin like 7A)
- ADCY2 (adenylate cyclase 2)
- ADD3 (adducin 3)
- ADRA2A (adrenoceptor alpha 2A)
- ADRA2B (adrenoceptor alpha 2B)
- AKAP13 (A-kinase anchoring protein 13)
- ALG12 (ALG12 alpha-1,6-mannosyltransferase)
- AMDHD2 (amidohydrolase domain containing 2)
- ANK1 (ankyrin 1)
- AOX1 (aldehyde oxidase 1)
- AP1S1 (adaptor related protein complex 1 subunit sigma 1)
- APBA1 (amyloid beta precursor protein binding family A member 1)
- API5 (apoptosis inhibitor 5)
- ARIH1 (ariadne RBR E3 ubiquitin protein ligase 1)
- ASMT (acetylserotonin O-methyltransferase)
- ASRGL1 (asparaginase and isoaspartyl peptidase 1)
- ATP6V1C1 (ATPase H+ transporting V1 subunit C1)
- BEX4 (brain expressed X-linked 4)
- BMP10 (bone morphogenetic protein 10)
- BTF3P11 (basic transcription factor 3 pseudogene 11)
- C1orf35 (chromosome 1 open reading frame 35)
- C2CD5 (C2 calcium dependent domain containing 5)
- CASP1 (caspase 1)
- CBLL1 (Cbl proto-oncogene like 1)
- CD163 (CD163 molecule)
- CD55 (CD55 molecule (Cromer blood group))
- CD7 (CD7 molecule)
- CDH3 (cadherin 3)
- CDHR1 (cadherin related family member 1)
- CLDN15 (claudin 15)
- CMPK1 (cytidine/uridine monophosphate kinase 1)
- COPS7B (COP9 signalosome subunit 7B)
- CPN2 (carboxypeptidase N subunit 2)
- CPNE3 (copine 3)
- CRBN (cereblon)
- CREB1 (cAMP responsive element binding protein 1)
- EPOR (erythropoietin receptor)
- GAL (galanin and GMAP prepropeptide)
- GRID2 (glutamate ionotropic receptor delta type subunit 2)
- HEG1 (heart development protein with EGF like domains 1)
- HEMK1 (HemK methyltransferase 1, mitochondrial release factors N(5)-glutamine)
- HTR3A (5-hydroxytryptamine receptor 3A)
- INF2 (inverted formin 2)
- INO80B (INO80 complex subunit B)
- ITPKC (inositol-trisphosphate 3-kinase C)
- JUN (Jun proto-oncogene, AP-1 transcription factor subunit)
- KLHL26 (kelch like family member 26)
- LHFPL6 (LHFPL tetraspan subfamily member 6)
- MAGI2 (membrane associated guanylate kinase, WW and PDZ domain containing 2)
- NR3C1 (nuclear receptor subfamily 3 group C member 1)
- OSBPL7 (oxysterol binding protein like 7)
- POLR3G (RNA polymerase III subunit G)
- PPP2R5D (protein phosphatase 2 regulatory subunit B'delta)
- SLC14A2 (solute carrier family 14 member 2)
- SNCA (synuclein alpha)
- STK38 (serine/threonine kinase 38)
- TAFAZZIN (tafazzin, phospholipid-lysophospholipid transacylase)
- TCP11L1 (t-complex 11 like 1)
- WASHC3 (WASH complex subunit 3)
- ZNF492 (zinc finger protein 492)
- ZNF783 (zinc finger protein 783)
- ZNF79 (zinc finger protein 79)
- ZNF839 (zinc finger protein 839)
- ZNHIT2 (zinc finger HIT-type containing 2)
- ZNHIT6 (zinc finger HIT-type containing 6)

Down-regulated or lower (29):
- DRD1 (dopamine receptor D1)
- ATF4 (activating transcription factor 4)
- CTNND1 (catenin delta 1)
- C6orf62 (chromosome 6 open reading frame 62)
- SMAD3 (SMAD family member 3)
- CYP2D6 (cytochrome P450 family 2 subfamily D member 6 (gene/pseudogene))
- CCDC59 (coiled-coil domain containing 59)
- IGHM (immunoglobulin heavy constant mu)
- PPWD1 (peptidylprolyl isomerase domain and WD repeat containing 1)
- ARMH3 (armadillo like helical domain containing 3)
- STAT5B (signal transducer and activator of transcription 5B)
- CHST3 (carbohydrate sulfotransferase 3)
- GPX7 (glutathione peroxidase 7)
- DSG2 (desmoglein 2)
- CALU (calumenin)
- LAMA3 (laminin subunit alpha 3)
- GFI1B (growth factor independent 1B transcriptional repressor)
- EIF5A (eukaryotic translation initiation factor 5A)
- EDDM3B (epididymal protein 3B)
- CCNF (cyclin F)
- SLC2A6 (solute carrier family 2 member 6)
- BATF (basic leucine zipper ATF-like transcription factor)
- RPN1 (ribophorin I)
- CALCRL (calcitonin receptor like receptor)
- GMIP (GEM interacting protein)
- CTSD (cathepsin D)
- AAK1 (AP2 associated kinase 1)
- DNTTIP2 (deoxynucleotidyltransferase terminal interacting protein 2)
- HSPH1 (heat shock protein family H (Hsp110) member 1)
